Silenced gene: UBTD1
Species: Homo sapiens
Database: CM4AI KOLF21J CRISPRi Gene Perturbation Atlas, Harmonizome

Up-regulated genes (248):
USP38, TNIP3, DRC1, GTF2A1L, FGD1, GRAMD4, SLC9C2, CDC40, ADIG, MSANTD1, C3AR1, CPLX4, TMEM191C, PPP1R3C, PSMA8, ALG1L2, TF, CAPSL, ACTN1, WNK3, FAM90A1, CXCL13, PWWP3B, GMCL2, C7orf57,
TRPC5OS, ZNF467, MPP4, TSPAN31, ZNF534, SHC4, TSSK6, TNFSF10, VMO1, HTR3D, PRSS36, IL5, EIF3E, MYO7A, CYC1, MMP3, TMPRSS11F, CCDC121, SLC25A45, CCT6A, ZNF648, NUDT16L1, DEFB135, SLC52A1, EPX,
ATP13A5, CCDC13, EFHB, ANKRD20A1, APOBEC3A, WDR64, NPIPA9, RNF138, ARMCX2, F2RL3, C20orf204, MAP6, PRAP1, PLA2G4E, LTBP4, APTX, CHI3L2, GSTM5, MS4A4A, TRIM29, WFDC10A, ADRA1B, GOLGA6D, CRB2, FZR1,
BCO1, PLIN5, OR1B1, MGAT4D, TUBB1, LY6G5C, UQCRB, ATOH7, SRF, PAX9, DUSP8, PARP10, HOGA1, GPRC6A, NPIPA7, MAPK11, CA12, OR10AG1, FXYD3, C2orf66, HCRTR1, KCNA5, OR2B6, FBXO11, SLC10A6,
LCT, TOR1AIP1, ALOX12B, KY, CPED1, CAMK2N2, MORN2, CPHXL, MTMR11, SPRING1, CD8A, MIOX, FSHR, FAM163A, SCIN, E2F8, SPX, OAS3, POLR2B, SH2D6, MS4A15, KHDC1L, PFN4, FGF7, SLC26A4,
KCNS1, FOLR2, STAP1, PYHIN1, XKRX, MISP3, RNF222, ANKS4B, TOMM20L, PGLYRP2, EFCAB3, DLG5, CST1, PXT1, ATG9B, MS4A6E, LDLRAD2, TMEM213, TNFRSF6B, EDC4, CALY, AMN, TSSK4, SLC22A8, MAP1LC3C,
FOXA1, CEP295NL, CIMIP4, PLCB4, PCDHB8, VWA3A, POTEF, TAS2R19, FABP9, SFTPB, C1QTNF7, MIP, SHISA7, RDH10, CDH17, SNAI2, PNPLA5, TNS4, PRSS1, FOXN4, TSC22D1, RBPJ, CIITA, CXCL2, APOBEC3H,
BIRC3, TPTE, CCDC88B, BNIPL, H4C12, RIPK4, RHAG, STARD6, SERPINB7, DLX3, CACNA1F, FAM9B, SELE, SEL1L2, KYNU, NMBR, TEX29, ZNF575, SLC7A9, GPR22, PRRT4, HYPK, MEIS1, LHFPL3, NT5C1B,
FPR1, ALOX15, CDC6, JMJD4, DPPA3, IZUMO1, MUSTN1, EIF4E1B, SMAGP, RIPOR3, PNPO, BTLA, LOC124903372, NIPA2, CYP2D6, TMEM147, ITIH6, SERPINB10, FOXQ1, MILR1, TMEM275, TEKT5, HES3, GTF3C1, NTN5,
GSTT2B, HSPB6, IRX4, MORN5, GOLGA8T, NELL1, CLCA1, BMP8B, MTUS1, TP63, SIDT1, TMPRSS11A, CFAP299, ROM1, GZMM, C1orf141, MAEL, LRRN4, ZBTB42, PYGB, KLRG2, RAB18, PRM1
